Organism: Homo sapiens
Source: Enrichr library RummaGEO DrugPerturbations 2025
Set type: genes differentially expressed after treatment with a drug or compound
Resource: https://rummageo.com/

Up-regulated or higher (260):
ANKHD1-EIF4EBP3, MDP1, FBXO32, TUBA1A, PARD3, TNS4, ASB2, MAU2, CREBL2, FOXO4, MXD4, MANSC4, ATXN7L1, CLHC1, CCDC28A, DGKI, COA8, TLE4, HECW2, MCCC1, PDE6C, DHX34, OPTN, CNKSR3, ITPKC,
MAST4, NTNG2, MT1F, MKRN1, IL23A, IFT52, PTK6, ATG14, SRGAP2, KANSL1, AAMDC, CCNI, LEPROT, IL24, TIMP3, NPAS1, TK2, USP40, PAQR9, SYNE2, YPEL2, LBX2, CHST6, DCAF10, H2AC6,
ZNF655, YBEY, CCNDBP1, CDCA7L, SLC9A7, APOLD1, CLEC1B, ZNF114, ITPRIPL2, BRD8, MXI1, CATSPER1, CLASP1, REEP4, SLC12A6, PCNX2, STYK1, PTPRE, TRIML2, MARF1, ATG2A, MACF1, LRRC37B, TESMIN, ACAP1,
MT1E, ABLIM1, INSR, TRIM17, FOXP1, NDRG1, TCP11L2, IQGAP3, KLF3, GLUL, PIGV, KRT7, CALCOCO2, VMAC, CFAP251, ITGA2, CEP89, AKNAD1, CLTRN, WASHC2C, SERINC3, FHL2, GRID1, MTURN, FBXO39,
PUS10, NFE2, MYADM, TREML2, UBE2H, ZNF517, STK10, MAFF, EXT1, DZIP1L, AKAP12, SMARCA2, DELE1, CYB5D2, TRIM31, ABRA, FMNL3, PARD6B, FLCN, BFAR, ZNF446, PRSS16, H2BC5, LRP11, MOB3C,
ATXN1, AGO4, MT2A, HBP1, ABTB1, APH1B, FRAT1, ERV3-1, SVIL, CHD6, PSORS1C1, MYLK, KIAA1217, RUNX2, TIAM1, KRCC1, ARVCF, SLX4IP, FAM110C, REPS2, GDF6, DTX3L, IRAK2, DSC3, LONP1,
NEK9, NAGS, UBC, PRELID3A, GRB7, KLF7, LMLN, NBPF11, PPP1R15A, TP53INP2, XDH, PNPLA7, CITED2, MRNIP, OSGIN1, OPRM1, CHRNB1, MMP13, CHMP4C, KIAA0753, ALK, EZH1, TESK2, OSER1, CEMIP,
WDR45, VIPAS39, RCAN3, GRAMD1C, ELAPOR2, TTC17, VCAN, APP, TSC1, RNF224, TRIM4, RCOR3, CALCOCO1, NRG3, FAM24B, CDK19, PERP, SQSTM1, TP53INP1, PPCDC, RNF19B, STX1A, CARD6, MC1R, MFSD6,
ADGRF1, COQ8A, NCOA3, PGM2L1, COX19, SPRY1, TMC7, FBXO25, PARP6, BAG1, MMP12, IL6, LTC4S, SRGAP1, GATAD1, TFAP2C, ZNF688, SPRY2, PCMTD2, GMPR2, EIF4E3, DENND2C, PRRG2, SLC35E3, RFX3,
CDS2, SLC24A1, PRMT2, GABARAPL1, DSPP, TEX13B, ASH2L, SMAD3, TMEM167B, CBR3, TP53I3, NBR1, LRCH3, SLC35E2B, MMAB, BACH2, ZNF354C, KCNN4, MMP10, NMRK1, ANGPTL6, DNAAF9, CHRM3, TFDP2, GAB2,
SPAG7, KDM5B, H2BC4, THSD1, MMP1, RNF214, SSTR5, TULP3, ZNF581, AANAT

Down-regulated or lower (481):
TTI1, NTHL1, RAB5IF, TOR3A, PROSER2, XPNPEP1, MRPL34, ASPHD2, U2AF1, SNRPA1, CSTF2, POP7, TOMM6, WRAP73, ARIH2, UFSP1, KCNN2, ANKRD2, JMJD6, TIMM8A, TMEM203, VPS25, SAMM50, PROSER1, TPI1,
CENPX, SUMO2, NT5DC2, SLC1A3, SAC3D1, NF2, UQCRFS1, RRP9, ATP5F1B, ISOC1, BCL2L12, E2F2, MYBBP1A, PMPCA, SIVA1, U2AF2, PSMD8, SCO1, DYNLL2, ACLY, XTBD1, FLAD1, SH3D19, CWF19L1, SNRPF,
POLR2E, AEN, TSPAN13, POLR3K, HILPDA, AP1S3, KDM2B, AHSA1, SRSF9, DCUN1D2, CNOT11, MACROH2A1, SLC25A15, LARS2, NOP2, RTN4IP1, CCT7, CENPV, PGP, SEC61A2, MRPL17, NDUFA11, EIF2B3, ARPC5L, INAFM2,
CIAO1, STK39, CAPN14, TBC1D7, EFHD2, POLA2, USP39, PHB1, LAS1L, AK2, UCK2, CNOT9, PDXK, MRPL12, SMNDC1, ADI1, WDR77, COX15, POLR2L, PPRC1, WDR62, WDR83OS, HCCS, PACC1, PRPS1L1,
ATP5MC3, HNRNPC, PUS1, EIF3D, EI24, LSM12, GRPEL1, GALNT18, SNRPG, WARS1, UBE2E3, LOC100533997, NTMT1, PDHA1, SLC39A3, C1QBP, GARS1, SNRPC, RPS6KA4, PJA1, ADIPOR2, SAFB, SLC25A11, HEATR3, SRPRA,
BRMS1L, CNDP2, ATG16L1, MED27, FBXO22, RRP1B, SAP30, FAM47E-STBD1, PSMD13, TIMM10, NEK6, CDC45, MRTO4, POLR2F, HMOX2, TYW2, TUSC2, C2CD2L, CDK2, RANBP1, UQCC4, NUP85, GEMIN7, EEIG1, PSAT1,
NDUFS6, COPZ1, ZNRD2, TUBA4A, CDK11B, NACC1, NFIX, SCAF1, YBX1, COL4A1, MICA, FKBP4, SPPL2A, VPS72, PFDN2, SLBP, PDCD2L, RUVBL1, DCTPP1, FABP5, EFNB3, NDUFAB1, NUP93, KLC3, WNT10B,
HYPK, PSME3IP1, SERP1, WWC1, SSRP1, SCFD2, PSMB5, ANAPC7, USP18, RFC2, DFFA, XRCC6, DDX24, C4orf46, PRMT1, PFAS, LSM4, NDUFA9, CRY1, KCTD15, VCF1, POMGNT2, C19orf53, SLC31A1, RABEPK,
PRSS55, SRRM1, GLRX5, SDF2L1, WRAP53, C8orf76, METTL3, TTI2, NKD1, RPS19BP1, ABCF2, NECAP1, GRHL1, SNRNP25, MSTO1, PGAM4, DCUN1D5, NRP2, COPS9, CPOX, MTCH2, NOL12, SRRT, PRXL2B, RELT,
NFS1, LSM10, SNU13, DPH5, HDAC1, SOST, TSEN2, CGAS, ARPC5, CDK5RAP1, MAGEA4, HSPA1B, UBE2D2, DYNLL1, MRPL58, MCM4, PRADC1, SLC3A2, CCND3, SNRNP40, EHD4, CTTN, ZNF410, GALNT10, GINS4,
EIF4ENIF1, EIF4EBP2, NANS, PSMB3, DDA1, EIF4A3, TBC1D30, AIMP2, EEF1AKMT4, NXT1, ATAD3B, PARP1, DHX30, HNRNPA0, EEPD1, MON1A, MRPS7, HARS1, PWP2, PNPO, AKIRIN1, FOXA1, EIF4H, ASF1B, RNPS1,
MAIP1, MRPS34, HNRNPD, MAP2K1, TMEM11, PPARGC1B, TARBP1, TOMM34, EEF2KMT, PHB2, BANF1, EIF4E2, PDAP1, ELAVL1, SEPHS1, FDX1, NOC2L, MPV17L2, ZNF556, EXOSC2, DIABLO, EIF5AL1, SLC25A19, ANKRD16, SNRPB,
PSMC3, CDC6, NOM1, PSMB2, COA4, ATP5MK, MRPL52, CHAF1B, DDX41, EIF3K, POP5, YKT6, PSME3, COPS7B, TRAPPC4, MARS2, TACO1, SLC16A14, PHLDA2, WDR4, ILF2, TRIM11, DNAJB1, SEMA7A, BUD13,
EPB41L4B, GFOD1, BUD23, UBE2L3, JPT1, IDH1, TRAPPC3, TUBA1B, YWHAG, CMC2, BOLA2B, GRB2, LRRC59, UBE2G2, PA2G4, BRICD5, CHKA, EMC8, UFD1, LAPTM4B, TIMM13, RPUSD2, ERG28, NGRN, NXPH4,
CTPS1, NHP2, SLC25A33, TIMM44, STK40, RBM4, PSMC4, MRPS11, TOMM40, SRSF4, ERVK3-1, CYB5B, CCNQ, RNASEH1, MCM3, GADD45GIP1, ENTPD4, NLRP2, TOMM22, SYNM, XRCC3, TEDC2, AMER1, LETM1, PRMT7,
SLC25A13, TMEM177, TNFRSF21, NOP16, EIF2AK1, HOOK2, CBR1, NUDC, SAE1, SMIM11, POLE4, CDC25A, ATP5MC1, FBL, NOC4L, POLR3E, PREB, COPRS, MRPL14, NPAS3, PRPF19, PNO1, C11orf98, MRPS5, EMG1,
NDUFB2, VDAC1, RAD54L, PPY, GPT2, CIAPIN1, NDUFAF8, PIK3R3, METTL2A, NUTF2, RCC2, ENTR1, GINS2, GORASP2, STIP1, MARS1, ANAPC5, CINP, SNRNP70, ATG101, AIFM1, PPP1R14C, CORO1A, TRIM16, MRPL18,
AURKAIP1, NCS1, RAB7A, ARFIP2, PGK1, MRPL4, GGA2, NDUFAF5, TBL3, CCT3, MAPKAP1, HNRNPAB, SIAH2, POLR1A, RFC5, LRRC20, SSU72, TOMM5, MCRS1, SUCLG1, HSD17B10, ARF4, MAGEA6, SEPTIN8, PSMG3,
PTGES3, PTPMT1, GART, SEC61B, JTB, USB1, DNAJA3, HSPA1A, NSMCE3, RBM14-RBM4, NME1, PRDX4, PEBP1, RPS26, ACTR1A, SIGMAR1, ALYREF, HSPA5, EMC6, PRELID1, TXNL4A, MAGEA3, PTMA, SPINDOC, GINS1,
ZAR1, TYMS, MIA, UQCC3, METTL2B, HSPA2

Gene set: GSE143462 0 V 1 OMIPALISIB HUMAN
Study: GSE143462
